Gene list: CPC014 A375 6H-BRD-K19220233-10.0
Species: Homo sapiens
Database: Enrichr library LINCS L1000 Chem Pert
Set type: genes differentially expressed after treatment with a drug or compound
Resource: https://clue.io/

Up-regulated or higher (56):
CAND1, ALDH9A1, YRDC, HUS1, CADM4, CROCCP3, IDH3G, NEU2, COPE, BCLAF1, ATP6V0A1, ALDOA, ARHGAP11A, ELOVL6, DCAF11, PTMA, COPZ1, ACAA2, ARFGAP1, CLEC1B, PUM1, RPS6, ITIH4, CDC14B, ABI2,
ITGA8, BEND5, DRG1, AGPAT5, REEP4, ADAP1, DECR2, DCAF6, TCF12, C2CD2L, NPAS2, ALMS1, CAPN9, IRF5, PTCD1, APMAP, CDC27, IGF1R, ACKR4, UTP14A, WASHC3, NR4A3, CLEC2B, ITGA2B, HTR5A,
NPM1, TBC1D1, EPS8L2, RIPOR1, DOCK9, LILRB3

Down-regulated or lower (95):
- HS3ST1 (heparan sulfate-glucosamine 3-sulfotransferase 1)
- HAND2 (heart and neural crest derivatives expressed 2)
- HSPH1 (heat shock protein family H (Hsp110) member 1)
- CCNL1 (cyclin L1)
- ATP8B4 (ATPase phospholipid transporting 8B4 (putative))
- ALDOB (aldolase, fructose-bisphosphate B)
- CD63 (CD63 molecule)
- ADH5 (alcohol dehydrogenase 5 (class III), chi polypeptide)
- EED (embryonic ectoderm development)
- AP3S2 (adaptor related protein complex 3 subunit sigma 2)
- CENPC (centromere protein C)
- HOXD10 (homeobox D10)
- SCP2 (sterol carrier protein 2)
- COPS7A (COP9 signalosome subunit 7A)
- CASP3 (caspase 3)
- HROB (homologous recombination factor with OB-fold)
- BLOC1S1 (biogenesis of lysosomal organelles complex 1 subunit 1)
- COQ8A (coenzyme Q8A)
- CDH3 (cadherin 3)
- EVL (Enah/Vasp-like)
- PCM1 (pericentriolar material 1)
- PLAAT1 (phospholipase A and acyltransferase 1)
- FGF21 (fibroblast growth factor 21)
- DSG2 (desmoglein 2)
- SLC35A1 (solute carrier family 35 member A1)
- ADAM11 (ADAM metallopeptidase domain 11)
- JADE2 (jade family PHD finger 2)
- CYP27B1 (cytochrome P450 family 27 subfamily B member 1)
- SORBS3 (sorbin and SH3 domain containing 3)
- LPGAT1 (lysophosphatidylglycerol acyltransferase 1)
- CASP6 (caspase 6)
- RHOV (ras homolog family member V)
- BSPRY (B-box and SPRY domain containing)
- DOC2B (double C2 domain beta)
- B3GALT4 (beta-1,3-galactosyltransferase 4)
- HTATSF1 (HIV-1 Tat specific factor 1)
- RPN1 (ribophorin I)
- USP14 (ubiquitin specific peptidase 14)
- AASS (aminoadipate-semialdehyde synthase)
- CCND3 (cyclin D3)
- ABCF1 (ATP binding cassette subfamily F member 1)
- CCN2 (cellular communication network factor 2)
- STAT3 (signal transducer and activator of transcription 3)
- KHDC4 (KH domain containing 4, pre-mRNA splicing factor)
- EML3 (EMAP like 3)
- TP53BP1 (tumor protein p53 binding protein 1)
- ZNF586 (zinc finger protein 586)
- GGA1 (golgi associated, gamma adaptin ear containing, ARF binding protein 1)
- NREP (neuronal regeneration related protein)
- GOSR2 (golgi SNAP receptor complex member 2)
- GJB1 (gap junction protein beta 1)
- ANK1 (ankyrin 1)
- CCNT2 (cyclin T2)
- TRAK2 (trafficking kinesin protein 2)
- CTF1 (cardiotrophin 1)
- FLOT1 (flotillin 1)
- CTSD (cathepsin D)
- CPOX (coproporphyrinogen oxidase)
- DMAC2L (distal membrane arm assembly component 2 like)
- ANXA11 (annexin A11)
- CROCC (ciliary rootlet coiled-coil, rootletin)
- HSF1 (heat shock transcription factor 1)
- FPGS (folylpolyglutamate synthase)
- DRAM1 (DNA damage regulated autophagy modulator 1)
- TOMM70 (translocase of outer mitochondrial membrane 70)
- CRCT1 (cysteine rich C-terminal 1)
- PPIE (peptidylprolyl isomerase E)
- LHX1 (LIM homeobox 1)
- JMJD6 (jumonji domain containing 6, arginine demethylase and lysine hydroxylase)
- INPP1 (inositol polyphosphate-1-phosphatase)
- EHD1 (EH domain containing 1)
- CDC42EP2 (CDC42 effector protein 2)
- KLHL21 (kelch like family member 21)
- EDNRB (endothelin receptor type B)
- BNIP3L (BCL2 interacting protein 3 like)
- ARL1 (ARF like GTPase 1)
- EIF5A (eukaryotic translation initiation factor 5A)
- MTERF3 (mitochondrial transcription termination factor 3)
- CPSF1 (cleavage and polyadenylation specific factor 1)
- DPP6 (dipeptidyl peptidase like 6)
- PHGDH (phosphoglycerate dehydrogenase)
- CDHR1 (cadherin related family member 1)
- ARHGAP32 (Rho GTPase activating protein 32)
- HFE (homeostatic iron regulator)
- DHRS2 (dehydrogenase/reductase 2)
- HLA-C (major histocompatibility complex, class I, C)
- NOS3 (nitric oxide synthase 3)
- SESN1 (sestrin 1)
- CLEC7A (C-type lectin domain containing 7A)
- STAT5B (signal transducer and activator of transcription 5B)
- DAP (death associated protein)
- CDH1 (cadherin 1)
- AICDA (activation induced cytidine deaminase)
- CALM1 (calmodulin 1)
- CALCA (calcitonin related polypeptide alpha)
